Silenced gene: THEM4
Species: Homo sapiens
Database: CM4AI KOLF21J CRISPRi Gene Perturbation Atlas, Harmonizome

Up-regulated genes (224):
ABCB11, ABCF1, ABCF2, ABCG4, ACP4, AIRIM, AKR1B15, ALDOA, ANAPC10, ANXA8, AOC1, ASB4, ASCL2, ATP2B2, AVPR1A, BCL2L15, BEST3, BGN, BLOC1S4, C13orf46, C17orf107, C7, CALHM1, CALHM5, CARD18,
CCDC154, CCDC83, CD160, CD48, CD82, CD83, CD8A, CDH17, CDK1, CDKN2A, CEMP1, CFAP206, CFAP95, CFI, CHCT1, CHST5, CIB4, CLSTN1, COLEC10, COX6B2, COX7B2, COX8C, CPB2, CPED1, CPLX1,
CPM, CRX, CSNK2A3, CTAG2, CTDSPL, CTF1, CXCR2, CYP2A6, CYP4F12, DAAM2, DARS1, DLK1, DNAJA3, DNAJB13, DSPP, EGR4, ELOA2, ENOSF1, ERVW-1, EXOC1L, FAM177B, FAM228A, FEZ1, FGFBP1, FKBP1C,
FOXP1, FXYD3, GDPGP1, GGTA1, GJB5, GLB1L2, GNLY, GPR61, H3-5, HAO2, HCRT, HIGD2B, HNF1A, HPR, HSD17B10, HTR4, IL37, IQSEC1, ISL1, ITK, KCNE4, KCNH4, KCNJ5, KLF1, KLHDC1,
KLHL31, KLHL6, KRT13, LAMP3, LCN2, LPIN3, LPL, LRATD2, LRRD1, LVRN, LY6G5C, LY6G6C, MAD2L1BP, MAPK11, MEIKIN, MEP1A, MISP3, MMP13, MRLN, NARS2, NCAM1, NCAPG, NDRG1, NOS2, NPIPA9,
NRP1, NXPH4, NYAP1, OPN5, OR1C1, OR56B2, OR9Q1, OTOF, OTP, PAGE2, PAGE4, PARVG, PBRM1, PCDHB14, PCDHGA7, PCDHGB4, PDE8B, PLD4, PLK5, PMP2, POLG, POSTN, POU3F2, PPP1CC, PPP1R3A,
PPP1R3G, PRB4, PROC, PRR30, RASAL3, RASD1, RBSN, RFNG, RHOJ, RNF224, SASH3, SCN10A, SDC2, SDR16C5, SEMA3C, SEPSECS, SERPIND1, SH3GLB1, SHISA8, SHOX2, SIGLEC11, SIRPB2, SLC22A13, SLC2A2, SLC52A1,
SLC5A1, SMIM22, SMYD1, SNAI2, SPACA5, SPACA7, SPAG6, SPATS1, SPDYE8, SPINK6, SRD5A1, SRPRA, STX12, SUSD2, SVOP, TACR3, TAFA3, TEKTL1, THBD, TIGD3, TLL1, TLR7, TMEM120A, TMEM132D, TMEM217,
TMEM225B, TMEM40, TMEM45B, TMEM68, TMPRSS6, TNFSF15, TOMT, TOPAZ1, TPSD1, TRIM10, TSPAN32, UGT2B4, VCX3A, WDR87, WFDC6, WSB2, ZACN, ZC4H2, ZFAND2B, ZFYVE26, ZNF121, ZNF492, ZNF670, ZNF843
